# Medroxyprogesterone acetate_NCI-H460

Organism: Homo sapiens
Source: Harmonizome dataset Tahoe Therapeutics Tahoe 100M Perturbation Atlas
Set type: drug perturbation
Association: gene-drug perturbation associations by differential expression of gene following drug perturbation
Measurement: gene expression by RNA-seq

Medroxyprogesterone acetate perturbation in NCI-H460 cell line (Tahoe Therapeutics)

Increased expression (100):
GDA, PM20D1, PDLIM5, HSP90AA1, COL5A2, SLC39A8, COL8A1, TXNRD1, POTEF, GRAMD1B, ZEB2, SH3KBP1, FTH1, TRIO, HSPD1, EEF2, SRGAP1, EEF1G, KYNU, FMNL2, TBC1D8, FLNB, DOCK5, ATP2B1, PTPN12,
TGFBI, TBXT, CENPF, PKM, MGST1, NPAS2, VIM, AKAP13, RTN4, ESYT2, COL4A5, PABPC1, MKI67, SPTBN1, SLC7A2, TOP2A, SLC7A11, WDFY2, CD109, ENAH, LOC112694756, PTPN14, TNFAIP3, ANXA2, PGK1,
FLNA, SPOCK1, SLC38A2, LAMC1, FAT1, NTN4, RASAL2, PRRC2C, MMAB, SORBS2, RPL4, MYC, ARHGAP29, AGTPBP1, RPS12, SLC44A1, CTSC, RPS4X, GPRIN3, CNOT1, HERC4, CDH11, COL4A6, NRG1, PHLDB2,
PTP4A1, SHC1, GPHN, STXBP5, MCL1, EIF4G3, PTEN, PHLDA1, MSN, SRRM2, PCBP2, SNCA, NT5C2, TFPI, EZR, DNAJC5, ABL2, UHMK1, BCAR3, ANTXR1, SET, ADAM9, DCBLD2, DISP1, PRPF8

Decreased expression (100):
HSP90B1, HSPA5, CDH13, PSD3, TPT1, EFNA5, ZC3HAV1, PCBP3, PDE3A, GBE1, LSAMP, PDE4D, ASPH, CACNA2D3, NCKAP5, CANX, DPP10, PRELID2, AGAP1, FN1, RPL9, DENND1A, RPS24, WARS1, ADGRD1,
RPS27A, PLCB1, MYOF, IFIT3, ADAMTS6, PRKN, ATP1B3, RIGI, GRB10, RGS2, SEMA3A, CSGALNACT1, MGAT5, IGFBP3, RPS8, RBMS3, SDK1, CTNND2, NALF1, NCOA7, RPS29, RPL38, SLC16A6, RYR2, AUTS2,
FNDC3B, GLRX, RPL35A, NR4A1, RPL34, OASL, OGA, SOD2, NBEAL1, HLA-B, RPL23, P4HB, DNAH11, GOLGA3, SCN3A, ARHGEF10, PARP14, SAR1A, RPL36, AP3B1, MAP4K4, PYGL, CTBP2, COPA, HDLBP,
SLC2A13, RPH3AL, SEMA3D, PDIA6, IFIH1, B2M, GFPT1, HERPUD1, KIAA0825, ZNF292, RPS23, TBC1D22A, SEL1L, YBX3, PDIA4, SLCO1C1, CD55, ESM1, NEDD1, WSB1, SLC25A37, RORA, SMOC1, PJA2, KIF16B
